Organism: Homo sapiens
Source: Harmonizome dataset Tahoe Therapeutics Tahoe 100M Perturbation Atlas
Set type: drug perturbation
Association: gene-drug perturbation associations by differential expression of gene following drug perturbation
Measurement: gene expression by RNA-seq

Increased expression (100):
FGFR2, NPSR1, VEGFA, POTEF, CEMIP, MAML2, FTH1, FAT1, MYH9, ITGB4, SET, HSP90AB1, EHBP1, NPM1, NCOR2, EIF4G1, DNAJC5, HYOU1, ANO1, SLC2A1, SLK, RPS7, HSPA8, GOLGA4, HMGB2,
CD46, FLNB, ENO1, NFE2L1, EEPD1, EIF4H, RPL3, AUTS2, RPS18, SSR1, PTPRN2, HSP90B1, KRT18, ASPH, YBX1, ANP32B, GTF2I, SYNE2, SMC1A, TPM3, CEACAM1, EIF4B, KIF16B, NEK6, PPP1R15A,
ANXA3, CYP2S1, RNF43, TSC22D1, TNIK, TANC1, KLHL29, DSPP, ARHGAP6, MYO5B, MKI67, HSP90AA1, MYO18A, DNAJB11, HSPD1, ANP32E, AGAP1, RNASE12, ESYT2, LDLRAD4, ZCCHC7, EGFR, CXCL5, FAM120A, RBFOX2,
FAM13A, AHNAK2, CTSE, TMF1, YWHAH, SRRM2, RBM26, XYLT1, GCNT3, NUDCD3, PRDM16, EGLN3, LAMA5, SCFD1, SAMD12, MGAM2, ADAP1, RPS3, MSI2, DYNC2I1, FNBP4, CNOT1, ADD3, CYP3A5, SHB

Decreased expression (100):
- GAPDH (glyceraldehyde-3-phosphate dehydrogenase)
- TMSB10 (thymosin beta 10)
- TPT1 (tumor protein, translationally-controlled 1)
- CTNNB1 (catenin beta 1)
- HSPA5 (heat shock protein family A (Hsp70) member 5)
- S100A10 (S100 calcium binding protein A10)
- EIF1 (eukaryotic translation initiation factor 1)
- EMP1 (epithelial membrane protein 1)
- RPS21 (ribosomal protein S21)
- PTMA (prothymosin alpha)
- RPL35A (ribosomal protein L35a)
- RPL23 (ribosomal protein L23)
- S100A9 (S100 calcium binding protein A9)
- B2M (beta-2-microglobulin)
- RPS19 (ribosomal protein S19)
- IFI27 (interferon alpha inducible protein 27)
- RPS25 (ribosomal protein S25)
- RPS24 (ribosomal protein S24)
- ANXA2 (annexin A2)
- HLA-E (major histocompatibility complex, class I, E)
- TM4SF1 (transmembrane 4 L six family member 1)
- ARL6IP1 (ARL6 interacting reticulophagy regulator 1)
- ACTG1 (actin gamma 1)
- CEACAM6 (CEA cell adhesion molecule 6)
- AREG (amphiregulin)
- RPL28 (ribosomal protein L28)
- RPL19 (ribosomal protein L19)
- RPLP1 (ribosomal protein lateral stalk subunit P1)
- FTL (ferritin light chain)
- RPS6 (ribosomal protein S6)
- RPL8 (ribosomal protein L8)
- RPS11 (ribosomal protein S11)
- RAB1A (RAB1A, member RAS oncogene family)
- PDIA4 (protein disulfide isomerase family A member 4)
- ACTN4 (actinin alpha 4)
- CALR (calreticulin)
- H3-3B (H3.3 histone B)
- HLA-B (major histocompatibility complex, class I, B)
- AGR2 (anterior gradient 2, protein disulphide isomerase family member)
- IFI6 (interferon alpha inducible protein 6)
- RPL32 (ribosomal protein L32)
- RPL38 (ribosomal protein L38)
- YWHAB (tyrosine 3-monooxygenase/tryptophan 5-monooxygenase activation protein beta)
- ATF5 (activating transcription factor 5)
- RPS8 (ribosomal protein S8)
- LOC102724023 (glutamine amidotransferase class 1 domain containing 3B)
- RPL36A (ribosomal protein L36a)
- RPLP2 (ribosomal protein lateral stalk subunit P2)
- CD55 (CD55 molecule (Cromer blood group))
- YWHAZ (tyrosine 3-monooxygenase/tryptophan 5-monooxygenase activation protein zeta)
- RPL34 (ribosomal protein L34)
- CHCHD2 (coiled-coil-helix-coiled-coil-helix domain containing 2)
- GPRC5A (G protein-coupled receptor class C group 5 member A)
- EPCAM (epithelial cell adhesion molecule)
- TMEM123 (transmembrane protein 123)
- HLA-A (major histocompatibility complex, class I, A)
- RRBP1 (ribosome binding protein 1)
- UBE2H (ubiquitin conjugating enzyme E2 H)
- PPIB (peptidylprolyl isomerase B)
- NUCKS1 (nuclear casein kinase and cyclin dependent kinase substrate 1)
- LLGL2 (LLGL scribble cell polarity complex component 2)
- UBC (ubiquitin C)
- TXNRD1 (thioredoxin reductase 1)
- PABPC1 (poly(A) binding protein cytoplasmic 1)
- SLC7A11 (solute carrier family 7 member 11)
- RAB7A (RAB7A, member RAS oncogene family)
- ASTN2 (astrotactin 2)
- RPS23 (ribosomal protein S23)
- RPS29 (ribosomal protein S29)
- MYL12B (myosin light chain 12B)
- SLC38A2 (solute carrier family 38 member 2)
- MYOF (myoferlin)
- HNRNPA2B1 (heterogeneous nuclear ribonucleoprotein A2/B1)
- RPS16 (ribosomal protein S16)
- RPL12 (ribosomal protein L12)
- RPS15 (ribosomal protein S15)
- TJP1 (tight junction protein 1)
- CYSTM1 (cysteine rich transmembrane module containing 1)
- GSTP1 (glutathione S-transferase pi 1)
- LY6E (lymphocyte antigen 6 family member E)
- ASNS (asparagine synthetase (glutamine-hydrolyzing))
- CALM1 (calmodulin 1)
- GNAS (GNAS complex locus)
- MDK (midkine)
- COXFA4 (cytochrome c oxidase associated subunit FA4)
- RPS27A (ribosomal protein S27a)
- RB1CC1 (RB1 inducible coiled-coil 1)
- PNRC1 (proline rich nuclear receptor coactivator 1)
- KLF6 (KLF transcription factor 6)
- STAT1 (signal transducer and activator of transcription 1)
- SLC25A36 (solute carrier family 25 member 36)
- TES (testin LIM domain protein)
- ZC3H12B (zinc finger CCCH-type containing 12B)
- SNX9 (sorting nexin 9)
- RPLP0 (ribosomal protein lateral stalk subunit P0)
- GARS1 (glycyl-tRNA synthetase 1)
- NCOA7 (nuclear receptor coactivator 7)
- INSIG1 (insulin induced gene 1)
- IER3 (immediate early response 3)
- PRRC2C (proline rich coiled-coil 2C)

Gene set: Betamethasone dipropionate_KATO III
Betamethasone dipropionate perturbation in KATO III cell line (Tahoe Therapeutics)
